Organism: Homo sapiens
Source: Enrichr library HDSigDB Human 2021
Set type: gene signatures collected for Huntington's disease research
Resource: https://www.hdinhd.org/

Genes (778):
A4GALT AAMP AAR2 AARS2 AASS ABCA1 ABCA7 ABCA9 ABCB4 ABCC3 ABCG2 ABT1 ACAA2 ACACB ACAD11 ACADVL ACOT1 ACOT2 ACOX3 ACP2 ACP6 ACSM5 ACTRT3 ADAMTS19 ADAP2
ADCK5 ADGRV1 AGBL3 AHI1 AHSA2P AKAP13 AKR1A1 ALDH18A1 ALDH1B1 ALG9 ALOX12 AMACR AMDHD2 AMIGO3 AMMECR1L AMOTL2 AMZ2 ANAPC1 ANAPC5 ANAPC7 ANGPTL4 ANKDD1A ANKFY1 ANKRD45 ANO10
ANXA1 ANXA5 AP5B1 APMAP APPBP2 ARHGAP18 ARHGEF1 ARHGEF25 ARL10 ARL4C ARL5C ARMCX5-GPRASP2 ARMCX6 ARVCF ASB6 ASL ASPH ATG16L2 ATP13A1 ATP13A5 ATP6AP1 AXIN1 BBS1 BCAM BCKDHA
BCKDHB BCL2L11 BEND3 BMI1 BMP4 BORCS6 BRCA1 BRF2 BRINP3 BSCL2 BTBD7 BTBD9 BUB1B C1QL3 CA9 CACFD1 CAPN10 CAPN3 CAPN6 CASKIN2 CAST CAVIN1 CBX2 CBX8 CCDC13
CCDC141 CCDC177 CCDC71L CCDC87 CCNL2 CD1D CD200 CD2BP2 CD33 CD99L2 CDC23 CDC25A CDC45 CDCA2 CDCA7L CDH18 CDK6 CDKL2 CDKN1C CELSR1 CEMIP2 CENPB CENPE CEP152 CEP164
CEP192 CEP89 CFAP298 CFAP410 CFAP44 CFAP54 CHDH CHKB CHP2 CHPF2 CHTF18 CIAPIN1 CILP2 CKAP4 CKS1B CLASP2 CLBA1 CLCC1 CLDN14 CLEC5A CLN3 CMTR2 CNNM3 CNOT10 CNPY4
COG6 COG7 COL11A1 COL12A1 COL1A2 COL22A1 COL4A3 COL4A5 COL5A2 COL9A2 COL9A3 COMMD3-BMI1 COPB1 COX18 COXFA4L2 CPED1 CPNE3 CRACR2B CRB2 CREBZF CRIM1 CRYBB1 CSGALNACT2 CSNK1D CTSL
CTSV CTU2 CTXN2 CUL4A CUL7 CYFIP1 CYP4X1 CYSLTR1 CZIB DANCR DCHS1 DDX28 DDX54 DENND6B DFFB DGAT1 DGCR2 DGCR8 DGKE DHTKD1 DHX37 DIPK1C DIS3 DISP3 DKK3
DLEU7 DLL4 DMRTA2 DNAH11 DNAH6 DNAH9 DNAJA4 DOCK11 DOCK6 DPYSL4 DSG2 DUS3L DYNLT1 DZIP1L ECE2 ECHDC2 ECT2 EFEMP2 EFNB1 EIF2B5 ELP2 EMB EMC1 EN2 ENDOV
ENO4 EPHA3 EPHB2 EPHB4 EPM2A ERBB2 ERCC8 ERMARD ERN1 ETFBKMT ETFDH EXD2 EXO5 EXOSC2 EXT1 F5 FAAH FAF1 FAHD2A FAHD2B FAM169A FAM174B FAM181A FAM199X FAM219B
FAM234A FAM53C FANCF FARSA FBLN2 FBXL12 FBXO2 FBXO22 FBXO25 FBXW8 FGD2 FGD3 FHL1 FIRRE FKBP14 FKBP4 FKBP9 FLAD1 FLCN FLNA FLNB FOXC1 FOXF1 FOXRED1 FOXRED2
FTL FXYD6 FXYD6P3 FZD1 FZD5 FZD8 G6PC3 GALK2 GALNS GALNT16 GAPVD1 GART GAS1 GCSH GDA GGCX GGNBP1 GIMAP7 GJC1 GLB1 GLT8D1 GMDS GNA15 GOLPH3L GPAA1
GPD1L GPER1 GPR107 GPR19 GPRASP1 GPRASP2 GPRIN2 GRAMD4 GSTT1 GTPBP2 GUCY2F H1-1 H1-5 H2AC21 H2AC4 H2AC8 H2BC10 H2BC13 H2BC21 H2BC4 H2BC5 H2BC6 H2BC7 H2BC8 H3C13
H3C14 H3C15 H3C2 HADHA HAP1 HARS2 HAS1 HBS1L HDAC1 HDHD5 HEG1 HES1 HES6 HGH1 HMGCS2 HOOK2 HRH1 HSD17B4 HTRA2 IARS2 IBA57 IBTK IFT140 IFT56 IGDCC4
IGFBPL1 IL17RD ILDR2 IMP3 INHA INHBB INTS2 INTU IPCEF1 IPO8 IQGAP1 IRF2BP1 IRX5 ITGA3 IVD JMJD8 JRK JTB KCNH8 KCTD10 KCTD12 KDM5C KDM5D KEAP1 KIAA0408
KIAA1755 KIAA2013 KIF11 KIF7 KIF9 KLC4 KLHL14 KLHL24 KLHL35 KMT5B KYAT3 L3MBTL3 LAMA5 LAMB2 LATS2 LENG8 LENG9 LETM1 LFNG LIME1 LINC01089 LMAN2 LMNB1 LMNB2 LPIN2
LRFN4 LRP2 LRPAP1 LRRC14 LRRC41 LRRN3 LTBP4 LUC7L MACROD1 MACROH2A1 MACROH2A2 MAN1B1 MAN2C1 MANBA MAOA MAPDA MARCHF7 MARCKS MARVELD1 MATN1 MAU2 MB21D2 MCCC2 MCM5 MCU
MECR MED20 MEG8 METAP1D MGLL MIAT MIB2 MIEF2 MINDY4 MIR17HG MLC1 MMS22L MOGS MPDZ MPI MRGBP MRI1 MSH2 MSRB2 MSX1 MT-ATP6 MTM1 MTMR1 MYL6 MYL9
MYO1C MYT1 NAGK NBDY NCOA4 NELFB NES NFKB1 NFRKB NFS1 NFXL1 NFYA NFYB NGRN NHLRC2 NHLRC3 NIF3L1 NIPSNAP2 NKPD1 NKX2-8 NOL11 NOTCH1 NOTCH2 NPHP1 NPLOC4
NPR2 NQO1 NR2F1 NRN1 NRON NUDCD1 NUDCD3 NUDT10 NUDT11 NUDT21 NUP205 NUP93 NYNRIN OAT OGN OLFM3 ORMDL3 OSBPL11 OSBPL5 OSTM1 OXSR1 P3H1 PAK4 PALD1 PANK4
PASK PBXIP1 PC PCDH18 PCDH19 PCIF1 PCLAF PCSK1 PCSK7 PCYT1A PDHA1 PDHA2 PDK1 PGAP4 PIAS3 PIGV PIK3CG PKD2 PLA2G5 PLAG1 PLD6 PLPPR2 PLXNC1 PMM2 PODXL2
POFUT1 POGLUT1 POLR2A POLR3A POLR3B POP7 POU4F1 POU6F2 PPOX PPP1R3F PPP6R3 PPT2 PRC1 PRDM16-DT PRKCQ PROB1 PROM1 PRPF18 PRPF4 PRPS1 PRPSAP1 PRRC1 PRRG4 PSAT1 PSKH1
PSMF1 PSTK PTBP1 PTER PTPN1 PTS PVR PYGB PYGL QSOX1 QSOX2 RACGAP1 RAF1 RASSF8 RBM19 RBSN RCC1 RCCD1 RCOR3 RDX RECK RGS19 RIC1 RINT1 RMRP
RNASEH2C RNASEL RNPEP RPS12 RSKR RTL8A RTL8B RTL8C RUSF1 RUVBL2 SAMD11 SAXO4 SCAMP2 SCARF2 SCRIB SCRN2 SCTR SEC23B SEC61A1 SEC61A2 SELENON SELENOO SFRP1 SFT2D3 SFXN1
SIGLEC6 SIN3B SINHCAF SIPA1L2 SKAP2 SLC16A11 SLC19A3 SLC1A6 SLC22A5 SLC22A6 SLC25A18 SLC30A5 SLC38A11 SLC40A1 SLC44A5 SLC4A3 SLC4A7 SLC7A6 SLC9D1 SLIT1 SLIT2 SMAD5 SMARCB1 SMCHD1 SMCO4
SMIM36 SMO SMYD4 SNHG20 SNHG8 SNRNP48 SNX12 SNX21 SORD SOX1-OT SOX11 SOX2 SOX3 SPATA1 SPC24 SPG7 SPINT2 SPPL3 SREBF1 SRL SRPRB SRSF1 SRSF6 SSH3 ST6GALNAC4
STAG1 STING1 STK36 STOML1 STRIP1 SUCLG2 SUDS3 SUMF1 SUSD5 SUV39H1 SYCP3 SYDE2 SYMPK SYNE2 TAB1 TAGAP TARBP1 TBC1D1 TBC1D2B TBC1D8B TBL3 TBXA2R TCTN2 TELO2 TEN1
TERT TFDP1 TFDP3 THA1P THADA THAP11 THBS1 TIA1 TIGD5 TINAGL1 TLN1 TM9SF3 TMC3 TMED4 TMEM101 TMEM144 TMEM161A TMEM183A TMEM183BP TMEM200C TMEM201 TMEM216 TMEM45A TMEM64 TMEM80
TMEM9 TNFAIP8 TNPO2 TOP2A TOR1B TPX2 TRIM68 TRIP6 TRMT2B TSC22D2 TSEN15 TSPAN3 TTC21A TTC34 TTN TUBGCP4 TXNDC15 TYK2 UAP1L1 UBA1 UBA5 UBIAD1 UBXN11 UNC13B USP4
VASP VILL VIT VPS35L VPS37D VPS51 VWA5A WDFY1 WDR13 WDR25 WDR35 WDR62 WDR81 WDR90 WDTC1 WFIKKN1 WNT5A WSB1 WT1 WTIP XPNPEP3 XPO5 XPOT YAP1 YARS2
YIPF2 YJU2 ZBTB45 ZDHHC24 ZFP30 ZFTA ZFYVE21 ZFYVE27 ZGPAT ZIC2 ZKSCAN3 ZKSCAN4 ZKSCAN5 ZNF12 ZNF136 ZNF212 ZNF235 ZNF251 ZNF316 ZNF317 ZNF333 ZNF334 ZNF367 ZNF446 ZNF503
ZNF740 ZNF764 ZNHIT2

Gene set: Genes Up-Regulated In The Astrocytes Of R6/2 Mice Vs WT At 2 Month Old GSE124846
Study: GSE124846
